Organism: Homo sapiens
Source: Enrichr library LINCS L1000 Chem Pert
Set type: genes differentially expressed after treatment with a drug or compound
Resource: https://clue.io/

Up-regulated or higher (47):
- COPZ1 (coat protein complex I subunit zeta 1)
- HTR2C (5-hydroxytryptamine receptor 2C)
- NPAS2 (neuronal PAS domain protein 2)
- PPP2R5D (protein phosphatase 2 regulatory subunit B'delta)
- IGF1R (insulin like growth factor 1 receptor)
- CXCR4 (C-X-C motif chemokine receptor 4)
- POU4F2 (POU class 4 homeobox 2)
- SLC3A2 (solute carrier family 3 member 2)
- IMPG1 (interphotoreceptor matrix proteoglycan 1)
- RPL18 (ribosomal protein L18)
- SIKE1 (suppressor of IKBKE 1)
- PLXNA1 (plexin A1)
- SLC29A1 (solute carrier family 29 member 1 (Augustine blood group))
- REEP4 (receptor accessory protein 4)
- GFUS (GDP-L-fucose synthase)
- CHAC1 (ChaC glutathione specific gamma-glutamylcyclotransferase 1)
- CALCRL (calcitonin receptor like receptor)
- MTCL1 (microtubule crosslinking factor 1)
- ATP2B2 (ATPase plasma membrane Ca2+ transporting 2)
- PLXNB2 (plexin B2)
- PGAM1 (phosphoglycerate mutase 1)
- IQGAP1 (IQ motif containing GTPase activating protein 1)
- PTMA (prothymosin alpha)
- ABCC5 (ATP binding cassette subfamily C member 5)
- MLEC (malectin)
- COMMD8 (COMM domain containing 8)
- MARS1 (methionyl-tRNA synthetase 1)
- RFPL2 (ret finger protein like 2)
- NQO2 (N-ribosyldihydronicotinamide:quinone dehydrogenase 2)
- ATP1B1 (ATPase Na+/K+ transporting subunit beta 1)
- TAPBPL (TAP binding protein like)
- PPP1R14B (protein phosphatase 1 regulatory inhibitor subunit 14B)
- KCNMA1 (potassium calcium-activated channel subfamily M alpha 1)
- YME1L1 (YME1 like 1 ATPase)
- RPA1 (replication protein A1)
- TXNRD1 (thioredoxin reductase 1)
- TBC1D1 (TBC1 domain family member 1)
- SYNRG (synergin gamma)
- SSTR3 (somatostatin receptor 3)
- NPEPL1 (aminopeptidase like 1)
- RPS6KB1 (ribosomal protein S6 kinase B1)
- CDC14B (cell division cycle 14B)
- ITGA4 (integrin subunit alpha 4)
- PLSCR2 (phospholipid scramblase 2)
- RREB1 (ras responsive element binding protein 1)
- SOX11 (SRY-box transcription factor 11)
- NPRL3 (NPR3 like, GATOR1 complex subunit)

Down-regulated or lower (23):
- ABCC6 (ATP binding cassette subfamily C member 6)
- ADA (adenosine deaminase)
- AIMP2 (aminoacyl tRNA synthetase complex interacting multifunctional protein 2)
- ARHGAP25 (Rho GTPase activating protein 25)
- ATF7IP (activating transcription factor 7 interacting protein)
- ATP2A3 (ATPase sarcoplasmic/endoplasmic reticulum Ca2+ transporting 3)
- BCAT1 (branched chain amino acid transaminase 1)
- CCDC22 (CCC complex scaffolding subunit CCDC22)
- CHD7 (chromodomain helicase DNA binding protein 7)
- CIB2 (calcium and integrin binding family member 2)
- CLEC16A (C-type lectin domain containing 16A)
- DCAF8 (DDB1 and CUL4 associated factor 8)
- DNAJC4 (DnaJ heat shock protein family (Hsp40) member C4)
- DNAJC9 (DnaJ heat shock protein family (Hsp40) member C9)
- FEZ2 (fasciculation and elongation protein zeta 2)
- HLTF (helicase like transcription factor)
- LAMB4 (laminin subunit beta 4)
- NMT1 (N-myristoyltransferase 1)
- NPAS2 (neuronal PAS domain protein 2)
- OPRM1 (opioid receptor mu 1)
- RREB1 (ras responsive element binding protein 1)
- SLC26A1 (solute carrier family 26 member 1)
- TMT1A (thiol methyltransferase 1A)

Gene list: CPC018 MCF7 24H-gamma-linolenic acid (18:3 n-6)-10.0
